Set: PODXL
Species: Homo sapiens
Database: Harmonizome dataset LINCS L1000 CMAP CRISPR Knockout Consensus Signatures
Description: podocalyxin-like. This gene encodes a member of the sialomucin protein family. The encoded protein was originally identified as an important component of glomerular podocytes. Podocytes are highly differentiated epithelial cells with interdigitating foot processes covering the outer aspect of the glomerular basement membrane. Other biological activities of the encoded protein include: binding in a membrane protein complex with Na+/H+ exchanger regulatory factor to intracellular cytoskeletal elements, playing a role in hematopoetic cell differentiation, and being expressed in vascular endothelium cells and binding to L-selectin. [provided by RefSeq, Jul 2008] (NCBI Entrez Gene Database, 5420)
Link: https://ncbi.nlm.nih.gov/gene/5420
Set type: gene perturbation
Association: gene-gene associations by differential expression of gene A following perturbation of gene B
Measurement: gene expression by L1000 assay

Increased expression (249):
PXDN, RPS4Y1, TFF3, KRT18, MMP2, ANPEP, KRT7, TMT1A, AGT, DHRS2, ADI1, MT1E, C1QB, TMEM176B, IFITM3, EPB41L4B, PRDX2, ALDH1A1, MT1H, FAR2, MAGEA3, LGR5, SORL1, CHP1, SH3BGRL3,
IFITM2, DACH1, SRSF1, CRK, PLK1, GOLGA8A, S100A10, SLC39A8, GABRE, CEACAM5, PMP22, ACTB, SPRY2, OXA1L, LRIG1, H2AX, XPO7, LYZ, ZMIZ1, PLA2G2A, CHD7, PPARG, TOX, CLU, CHI3L1,
KIF20A, MYO5C, SERPING1, RHOBTB3, FCGBP, MT1X, KRT19, CDC20, APLP2, CXCR4, MLXIP, PLEKHJ1, SELENBP1, C1QA, HYOU1, ANKRD10, SOX11, RNPS1, PLEKHB1, MT1HL1, C1R, MT2A, IGFBP2, POSTN, C1S,
CALR, IRAK1, GNAS, SPINK4, HACD3, MAGEA12, MAN2A1, C3, SEC14L1, MAB21L2, MRPS30, XYLT1, BSG, SRPRA, FERMT1, BEX1, PAFAH1B1, LMO2, RAPGEF5, AOX1, TMBIM6, S100A14, S100A4, SCD, HEATR1,
ANOS1, FABP1, INSR, LIMCH1, KRT8, VSIG4, ACTN4, GPSM2, FAM120A, ICMT, ATP6V0E2, SLIT2, BCAP31, PTGER4, CYC1, IMPA2, MCF2L, SH3BP4, PLXND1, ARHGDIB, YWHAB, SOX4, TRIM29, TCTA, TAGLN,
S100A8, KAT6A, DEFA5, NASP, TUBB4B, SMAD7, AP3D1, THAP11, CD14, MT1G, SELENOP, CXCL12, DLAT, MB, MBOAT2, HCLS1, YWHAE, NID1, OIP5, NR2F1, PLPP2, UCP2, GAREM1, CD163, AHCYL1,
CERS2, HMGCS2, ALB, TIMP1, HNRNPA2B1, PRPF8, LMNB2, MARCO, ACSL5, SCNN1A, PPP2R1B, SDC2, KDM5D, DPAGT1, PUF60, ADH1C, U2AF1, PTPRE, REG3A, RGS13, IFI30, SHMT1, TYMS, RBMS1, CCNA2,
IVD, MAN1A1, ATP5F1D, CD81, SDHA, S100A11, SERPINA1, CYTL1, TLCD3A, IRAK3, SCAMP1, NCOA6, MKNK2, MPPED2, MAEA, PURA, TFDP1, SLC27A2, USP22, AUTS2, CLCA1, CA2, MAP7, MFAP5, BMP2,
HNRNPM, DCPH1, ABHD2, SNRPA, MKNK1, SCRIB, PMM2, METRN, HGF, SNTB1, SERPINB5, NETO2, MPZL2, TIMM13, UBE3C, LMAN1, PRKCSH, AGAP1, MAGEF1, ARID1A, EXPH5, INPP5A, HMGB3, ADORA2B, KRT20,
CP, SLC4A4, DNMT1, TMCC1, WFS1, EPRS1, LAMP1, ACTG2, TRIM44, RTN4, MEX3D, TGFBR3, GLUL, CSF1R, C1RL, RBPJ, ERBB3, COL14A1, TPBG, PRKAR2A, MRPS28, LRRC59, UBE2G2, DRAM1

Decreased expression (250):
NVL H2AC6 XIC NFKBIE BIRC3 BCL2A1 KLF10 PDZK1IP1 VNN1 TUBB2A CXCL8 SNAI2 ATF3 RGS10 DDIT3 CD36 STEAP1 IFIT1 HDAC9 DEGS1 RGS2 CCL20 SERPINA3 IGF2BP3 PPBP
G0S2 COL4A5 SRC LCN2 CD83 ENPP1 NAMPT NIBAN1 IFI27 GSTO1 DNAJB9 MDK HERC5 GUCY1A1 ZNF589 CD48 PHACTR1 IFRD1 SERPINB8 TXNIP MEF2C S100A7 MATN2 TMEM106B CYP1B1
BPHL SAR1B MMP7 BID IFI6 EDNRA CD2AP PLOD2 CXCL13 LYRM4 EAF2 ARHGAP29 OAS1 ZNF267 CKS2 SUCO CASP10 IFI44 UGCG EGR1 KLK10 GJA1 DYRK3 IER5 YPEL5
FMO1 H2BC5 EGR3 DUSP5 SNHG32 AHNAK2 GULP1 COL5A2 RSAD2 IRF7 MSMB CLEC2B SH3BGR GADD45A AKR1C3 CENPU LTB SULT1C2 PPP2R3C RPL23AP7 NFIL3 CD52 TMEM140 CDK14 LGALS2
COPS4 NELL2 NR0B1 DKK1 PDCD10 CNOT4 LARP6 EVI2A LXN CTSH JUNB KYNU IL1RN BBX ATP6V1G1 PRAME LBH EFNB2 SNAP29 TDP2 TPM2 ATP6V1D SPATS2 CDC42EP3 UCHL1
GREB1 ACP3 GYPC PPP1R1A ARG1 CXCL2 NEFH ZBTB18 CHD1 CDC5L CDCA4 ABHD4 NUDT11 TREM1 P4HA1 NT5E DLEU1 ACVR1 SEC31A ABCA5 SAT1 PHTF2 USP18 ISG20 CHIT1
CXCL3 PTP4A3 PLA1A LPAR6 TNFSF10 LST1 KRT5 PRG2 CAV2 PPP1R15A DYSF TNFSF13B CHIC2 LYRM1 ABCG2 MX1 FBXO28 DNAJB4 F5 RGCC JCHAIN GEM CCL15 TRIM38 TUT7
GSDME ADM KLK2 CNIH4 PAK1IP1 RHCG TNFAIP8 OGA KLHL21 INTS6 CCDC59 PTBP2 MCUR1 PLEKHF2 CRIPT EPHA4 RIT1 HOMER2 COL11A1 NUP58 JAG1 NELL1 TMC5 ARHGAP15 LIF
H1-2 ARL4A ISG15 LRRC17 MYNN RRAGD KIFAP3 MED7 APOBEC3B NOC3L MLF1 PSPH PPP3CB APOBEC3A SPINK2 CGRRF1 MALL REEP1 NCKAP1 FGR INPP4B BNIP3L HERC6 INTS7 HILPDA
TRIP12 TBC1D9 CIAO3 KLHL24 FAM30A BLZF1 UBFD1 PRSS21 BACH1 ORC4 NDUFB5 NKX3-1 TSNAX CRISP3 ARMCX2 SLC16A4 CRELD2 ATP6V1E1 VEGFA FEM1C TMEM38B C21orf91 FOSB NPR3 FZD1
